CPC014 PC3 24H-km 00927-10.0
Homo sapiens, Enrichr library LINCS L1000 Chem Pert

Set type: genes differentially expressed after treatment with a drug or compound
Resource: https://clue.io/

Up-regulated or higher (150):
ACOX1 ACRV1 AK2 ALDH1B1 ANGEL2 AOX1 AP1S1 AP1S2 APMAP APOE ARID1A ARSD ATOSB ATP6V0A2 ATXN2L BAG3 BCL7C BHMT2 BMP15 C11orf71 C1orf116 C1QB C2CD3 CA12 CA4
CACNA1D CCDC59 CCND2 CCT6A CD58 CDC14B CDK10 CDK13 CEP104 CEP57 CHMP4A CHRDL1 CLDN18 CMPK1 COL6A3 COPS7B COPS8 COPZ2 CORO1A CPNE3 CRH DCTD DICER1 DR1 DSG2
DST DYRK2 ECEL1 EDA EI24 ENPP1 EPB41L1 ERBB3 FAM174C FBXO24 FCER1G FOXC2 GADD45A GHR GOLGA1 GRK6 GRM1 GYPA H2BC4 HDAC6 HIGD1B HLA-DRA IDUA IGHA1 INPP4B
IPO13 KCTD14 KIF18B LAMA3 LHFPL6 LY75 MAP2K2 MAP3K4 MEIS3P1 MFF MSX1 MT1G MTF2 MTMR7 NAXD NBR1 NCR3 NEU2 NEUROG3 NFIB NFKB2 NOTCH1 NPAS2 NPEPL1 NPHS1
NPHS2 NPM1 NR0B1 NR0B2 ODR4 P4HA2 PATJ PBX1 PIN1P1 PKLR PMEPA1 PNP PPP6R1 PRCP PRX PTPRF RAB3GAP2 RASA1 RASL12 REEP4 RPA1 RPL3 RREB1 RTN3 SDC1
SHTN1 SLC17A7 SLC29A1 SMC1A SRC SRCAP SRPK3 SZRD1 TAF1A TAF7L TCP10L3 TCP11L1 TDRD3 TMEM230 TMEM97 TOP3A UBQLN2 VCAM1 WASHC3 WNT7A WSB2 ZNF586 ZNF813 ZNF91 ZWINT

Down-regulated or lower (153):
DNASE1L1, AKAP13, BICD2, EHMT1, COMMD4, DSP, LINC00652, ILK, AP1M2, AIMP2, ACTR2, TPD52L2, SH3BP5, HROB, TSSK2, LINC00574, DACH1, DAXX, ELK4, TMCO1, CTAG2, CDHR1, NUS1P3, ADAMTS9, COBLL1,
DYNC2LI1, CLEC7A, DCK, COPB2, RFX5, CHIC2, GTPBP4, ADM, HLA-DMA, FGL1, CNOT7, TOP2A, UTP25, MYBL2, CHMP1B, CADM4, FHL1, STAT5B, BCL10, BLK, MAPKAPK2, CACNB1, AMIGO2, FOXD2, DENR,
FAM120A, CAMK2G, AKT3, CENPE, ARL3, ACTN4, VPS72, KNL1, AURKA, FBLN1, AMMECR1, CROCCP3, AMACR, EIF3M, BHLHE40, ERLIN1, MVB12B, PPAN, LINC01565, SLC25A46, CASP3, DEGS1, FZD1, ADD3, BCKDK,
EPRS1, DUSP4, CCDC85B, ACVR1, DICER1, B3GALT1, MYL9, BMP7, ACSBG1, ASGR1, C2CD2, FBLN2, NIPSNAP1, ARAP2, CEACAM5, CD209, ALMS1, RECK, CDKN1C, TEX264, BRD4, FDFT1, HMG20B, NUDT21, ABCA2,
EED, TSPAN6, ARHGAP25, JMJD6, ASMT, BCR, BMP1, UBE2L6, SOCS2, FTSJ1, LYRM1, ATP2A3, GLOD4, ARMC9, NUP133, EPHB1, HBB, CTNND1, CHL1, CSPG5, CALML3, GAPDH, DNAH17, DDX3X, CDK5RAP3,
ELF4, DMAC2L, GPR161, CHD3, AKR1C1, CCL19, BLCAP, GFI1B, CCDC81, BTBD3, KYAT3, BMP5, DBP, TIMM17B, CDV3, CCL5, KDSR, METRN, FXYD7, CHRNG, EPHA4, CCL18, TCERG1, AASDHPPT, OXCT1,
ACTR5, H3C8, BRF2
